Set: BB-05-NK66_10uM
Species: Homo sapiens
Database: Harmonizome dataset NIBR DRUG-seq U2OS MoA Box Gene Expression Profiles
Description: Dose=10uM, [(3R)-1-[2-(1,2-oxazol-3-ylamino)-2-oxoethyl]-1-azoniabicyclo[2.2.2]octan-3-yl] (2R)-2-cyclopentyl-2-hydroxy-2-phenylacetate (Novartis, 87456973)
Link: https://pubchem.ncbi.nlm.nih.gov/compound/87456973
Set type: drug perturbation
Association: gene-drug perturbation associations by differential expression of gene following drug perturbation
Measurement: gene expression by RNA-seq

Increased expression (26):
GAPDH, TRAP1, RPL28, MYL6, RRP9, RPL18, BAG6, RPS5, MYL9, MDK, OSBPL11, LGALS1, TIMP1, MUC12, S100A9, S100A6, KRT17, SCAND1, MZT2B, SMAD5, DAD1, TIMM44, RPS17, MFAP2, LSM7,
C12orf57

Decreased expression (14):
- TARDBP (TAR DNA binding protein)
- NUP54 (nucleoporin 54)
- SRSF3 (serine and arginine rich splicing factor 3)
- MAPK1 (mitogen-activated protein kinase 1)
- HNRNPLL (heterogeneous nuclear ribonucleoprotein L like)
- RHOBTB3 (Rho related BTB domain containing 3)
- MTDH (metadherin)
- LRRC37B (leucine rich repeat containing 37B)
- DARS2 (aspartyl-tRNA synthetase 2, mitochondrial)
- GOPC (golgi associated PDZ and coiled-coil motif containing)
- FSTL1 (follistatin like 1)
- PRIM2 (DNA primase subunit 2)
- COPS4 (COP9 signalosome subunit 4)
- RAN (RAN, member RAS oncogene family)
